Organism: Homo sapiens
Source: Enrichr library LINCS L1000 Chem Pert
Set type: genes differentially expressed after treatment with a drug or compound
Resource: https://clue.io/

Up-regulated or higher (162):
UTP14A, HLF, IL4R, HNF4G, STUM, DPYD, AK2, EIF1AX, ATP6V1C1, SPEN, B4GALT4, DDR2, ASIC2, HNRNPAB, PPIL2, PANX1, VWA7, AKR1A1, NRF1, FAM153A, CCL19, DKK3, CALU, CCL25, HCG4B,
ATP6V1E1, EPPK1, NAXD, CHEK1, PHKG2, DUSP5, HEMK1, GPR107, CA12, CYP3A7, ANGPTL2, APMAP, EDEM3, FRY, PRKAG2, C1QB, ZNF148, ARHGAP35, ARHGAP33, CTBP1, NFE2L2, FDFT1, NOTCH1, DRD1, ATP11A,
JPT2, CD44, DPYSL4, POLE2, FBXO9, LOC644450, CXCR4, CLDN7, CPS1, GTSE1, HDAC6, HHEX, GGA2, BTK, ST6GAL1, APOO, HSPB1, BAHCC1, ATP5F1D, DDX28, SMC1A, CHI3L1, SH3BP5, ADAMTS7, IL13RA1,
ADA2, BATF, ATP2B1, FOXO1, CTRL, ATP2C1, FOXF1, AKR1B1, KIF2C, KLC2, GATA4, CDC40, RHOV, COPZ2, PGRMC1, GULP1, CPN2, CA14, ATP1A1, KCNS3, CACNG5, FAM149B1, DSG2, HCFC2, SLC37A4,
CD6, ADRA2A, CEACAM1, ZNF16, ARHGEF3, CCDC6, KAT6A, CYTH1, CCDC22, NABP1, KCTD5, ARHGAP28, ELAVL1, GJB1, CACNG4, IGFBP1, CPS1-IT1, DPYSL3, UGGT1, BCLAF1, CARMIL1, CHD8, C1QA, BAP1, DLEU2,
AMDHD2, COL1A1, GLP2R, APOE, BAZ2A, RBM6, UBQLN2, NOS3, JUN, DGCR11, GJD2, EPS8L1, C11orf71, ACAP1, HOMER2, BMP3, HAGH, COQ8A, CHRNA9, GPC1, LAP3, RAD50, MPIG6B, EN1, ATP1B2,
RAC2, PAIP1, CLCN7, GOLGA1, HOXA1, HPRT1, NUSAP1, MAP3K7, IVNS1ABP, CAPN10, SPAG7, FGF5

Down-regulated or lower (64):
ADAMTS6, AGGF1, ANAPC13, AP3S2, ASPN, ATXN1, BTF3P11, CANT1, CCL22, CDC14B, CDK7, CENPC, CEP135, CLEC16A, COMMD8, CYP2E1, DAXX, DEK, DMAC2, EGFR, EML3, ETF1, FEV, FHL1, FOXM1,
GNB1, GRID2, HHLA1, HNRNPD, ICAM3, IFT74, ITGB4, JHY, JMJD7, LHCGR, LHX1, LOC145678, MELK, MVB12B, NR0B1, NRAS, NRXN2, OASL, OXCT1, PCLAF, PLEKHH3, PPFIBP2, PPIA, PRPF18, PRR5,
PRUNE1, RASA1, SKIC2, SNHG20, SRC, STAT5B, SYNRG, TRIB3, TXNRD1, ZNF783, ZNF79, ZNHIT2, ZNHIT3, ZNHIT6

Gene list: CPC015 HT29 6H-proscillaridin a-10.0
